Organism: Homo sapiens
Source: Harmonizome dataset CMAP Signatures of Differentially Expressed Genes for Small Molecules
Set type: small molecule perturbation
Association: gene-small molecule associations by differential expression of gene following small molecule perturbation
Measurement: gene expression by microarray

Increased expression (100):
- FOXO1 (forkhead box O1)
- FBXO31 (F-box protein 31)
- TSHB (thyroid stimulating hormone subunit beta)
- ESRRA (estrogen related receptor alpha)
- PPCS (phosphopantothenoylcysteine synthetase)
- NAAA (N-acylethanolamine acid amidase)
- DUSP6 (dual specificity phosphatase 6)
- IRF2BP1 (interferon regulatory factor 2 binding protein 1)
- FKBP8 (FKBP prolyl isomerase 8)
- CHKA (choline kinase alpha)
- RNF41 (ring finger protein 41)
- ARHGEF12 (Rho guanine nucleotide exchange factor 12)
- MMP14 (matrix metallopeptidase 14)
- DHTKD1 (dehydrogenase E1 and transketolase domain containing 1)
- PIM2 (Pim-2 proto-oncogene, serine/threonine kinase)
- ZMAT5 (zinc finger matrin-type 5)
- PRPF39 (pre-mRNA processing factor 39)
- STK10 (serine/threonine kinase 10)
- SNX27 (sorting nexin 27)
- ZNF609 (zinc finger protein 609)
- RARG (retinoic acid receptor gamma)
- SMG5 (SMG5 nonsense mediated mRNA decay factor)
- ZNF710 (zinc finger protein 710)
- PYGB (glycogen phosphorylase B)
- TRIM58 (tripartite motif containing 58)
- USP5 (ubiquitin specific peptidase 5)
- SLC25A44 (solute carrier family 25 member 44)
- SHMT1 (serine hydroxymethyltransferase 1)
- SRBD1 (S1 RNA binding domain 1)
- RAB3GAP1 (RAB3 GTPase activating protein catalytic subunit 1)
- URM1 (ubiquitin related modifier 1)
- LDB1 (LIM domain binding 1)
- COPS7B (COP9 signalosome subunit 7B)
- CCRL2 (C-C motif chemokine receptor like 2)
- DOCK10 (dedicator of cytokinesis 10)
- AFG2B (AAA ATPase AFG2B)
- NCBP1 (nuclear cap binding protein subunit 1)
- PHLDA1 (pleckstrin homology like domain family A member 1)
- PPBP (pro-platelet basic protein)
- TCEA2 (transcription elongation factor A2)
- ACSL4 (acyl-CoA synthetase long chain family member 4)
- DELE1 (DAP3 binding cell death enhancer 1)
- CPT2 (carnitine palmitoyltransferase 2)
- DHPS (deoxyhypusine synthase)
- BAX (BCL2 associated X, apoptosis regulator)
- BCL7B (BAF chromatin remodeling complex subunit BCL7B)
- ATXN7L3B (ataxin 7 like 3B)
- YWHAQ (tyrosine 3-monooxygenase/tryptophan 5-monooxygenase activation protein theta)
- CAPNS1 (calpain small subunit 1)
- RHOC (ras homolog family member C)
- TPST2 (tyrosylprotein sulfotransferase 2)
- CSF2 (colony stimulating factor 2)
- TSKU (tsukushi, small leucine rich proteoglycan)
- TNFAIP8 (TNF alpha induced protein 8)
- MNS1 (meiosis specific nuclear structural 1)
- DAXX (death domain associated protein)
- PREP (prolyl endopeptidase)
- SEC62 (SEC62 preprotein translocation factor)
- KRIT1 (KRIT1 ankyrin repeat containing)
- RNFT2 (ring finger protein, transmembrane 2)
- CLCC1 (chloride channel CLIC like 1)
- TSPYL2 (TSPY like 2)
- PLAA (phospholipase A2 activating protein)
- PAQR3 (progestin and adipoQ receptor family member 3)
- NOTCH2 (notch receptor 2)
- CIAO1 (cytosolic iron-sulfur assembly component 1)
- TMED2 (transmembrane p24 trafficking protein 2)
- GRK6 (G protein-coupled receptor kinase 6)
- GADD45GIP1 (GADD45G interacting protein 1)
- FGF1 (fibroblast growth factor 1)
- MACROH2A2 (macroH2A.2 histone)
- DTNA (dystrobrevin alpha)
- ANGEL1 (angel homolog 1)
- CCDC85C (coiled-coil domain containing 85C)
- WDR45 (WD repeat domain 45)
- HMOX1 (heme oxygenase 1)
- ATP6V1A (ATPase H+ transporting V1 subunit A)
- ALDH1B1 (aldehyde dehydrogenase 1 family member B1)
- ZNF200 (zinc finger protein 200)
- NUDT1 (nudix hydrolase 1)
- SCD (stearoyl-CoA desaturase)
- CEACAM6 (CEA cell adhesion molecule 6)
- GMCL1 (germ cell-less 1, spermatogenesis associated)
- ADAMTS3 (ADAM metallopeptidase with thrombospondin type 1 motif 3)
- PBXIP1 (PBX homeobox interacting protein 1)
- NCOA3 (nuclear receptor coactivator 3)
- WASL (WASP like actin nucleation promoting factor)
- PHKG2 (phosphorylase kinase catalytic subunit gamma 2)
- CLU (clusterin)
- ZBTB35 (zinc finger and BTB domain containing 35)
- MAP4 (microtubule associated protein 4)
- RRBP1 (ribosome binding protein 1)
- CACTIN (cactin, spliceosome C complex subunit)
- HSPA6 (heat shock protein family A (Hsp70) member 6)
- NXT2 (nuclear transport factor 2 like export factor 2)
- SEZ6L (seizure related 6 homolog like)
- RAB3IL1 (RAB3A interacting protein like 1)
- BLVRA (biliverdin reductase A)
- OTUD4 (OTU deubiquitinase 4)
- INPP5F (inositol polyphosphate-5-phosphatase F)

Decreased expression (99):
PRMT3 PTBP2 MAPK3 KIF20A ANTKMT MRPL12 PMS2P5 SELP APEX2 KCTD20 CRYL1 ZNF804A FXN SKIC2 TCTN2 ASB6 OVGP1 ATP11B GRM6 HEMK2 JRKL BNIP2 CSTPP1 NRSN2 SH3GL1
CEP70 GLB1L2 SLC2A9 PPRC1 YIPF1 SCN10A NR1D2 SLC66A2 ZBTB24 KLHL12 PPP1R14D MAP3K6 SLC50A1 MMP9 IL24 KIF3A ANKRD11 POLR1B ADAT1 OCEL1 MSL1 TAOK1 PSME3IP1 TOLLIP ZNF623
CDCA4 ENTR1 TSEN2 KLC2 MINDY3 LANCL2 KPTN RGP1 GIT1 DNM1 TMEM74B IER3IP1 PARG ZNF562 DRD5 CPA2 FAM193B RETREG3 SH2D2A CHRNA2 CCNP RPP25 THAP4 PCF11 LLGL2
SYNE2 CDC42BPB WWP2 SP140L PUS7L TRPS1 RPL23AP32 SLC5A5 SFXN1 ANKRA2 KIAA1549L SIGLEC15 KLRG1 URGCP ACTR8 TMEM242 SARS2 VASP C6orf47 NAGPA FAM53C DPH2 TRIM45 PADI1

Set: lisuride-1962
